CPC006 SW620 6H-lonidamine-177.6
Homo sapiens, Enrichr library LINCS L1000 Chem Pert

Set type: genes differentially expressed after treatment with a drug or compound
Resource: https://clue.io/

Up-regulated or higher (128):
AASS, ABR, ACSBG1, ACTG1, ADAM11, ADH5, ALG12, AMACR, ANGEL2, AP1M2, ARHGAP28, ARID4B, ARPC2, ASAP2, ASB4, ASCL2, ASPN, ASRGL1, ATP6V0E1, BRD3OS, C1QA, C1QB, CAD, CALY, CAPN10,
CARMIL1, CBLL1, CCL17, CCL25, CCND2, CCT2, CDC14A, CDH3, CENPS, CETN1, COCH, COPS7B, COPS8, CPSF4, DGCR6L, DIPK2B, DMAC2, DNAJC6, EMX1, ESR1, FBLN2, FERMT2, FRMPD1, GABPB1, GGCX,
GTF2H2B, GUF1, H2BC8, HAVCR1, HAX1, HBB, HNRNPA3, HSD17B11, IGF1R, IGFALS, IGHMBP2, IGKC, IL17RC, IL21R, IL22RA1, IMP4, INHBE, ITGA4, ITGB1BP1, ITGB3BP, JMJD7, JPT2, JUN, KAZN, KDR,
KNG1, LEPR, LRPAP1, MARS1, MEAK7, MIF, MVB12B, NPHP4, NR0B2, NUDT21, PATJ, PHKA1, PKP3, POLR1HASP, PPFIBP2, PPIA, PPP1R14B, PRNP, PRR14, PTGDR, PTMA, RAB11B, RADX, RTN3, SH3BP5,
TALDO1, TANC2, TBC1D1, TCERG1, TCF12, TCP10L3, TM4SF1, TNK2, WSB1, YME1L1, ZNF329, ZNF783, ZNF83, ZNF839, ZNF84, ZNF93, ZNHIT1, ZNHIT2, ZNHIT3, ZNRF4, ZP2, ZPBP, ZRSR2, ZSCAN12, ZSCAN16,
ZWINT, ZYX, ZZEF1

Down-regulated or lower (48):
ADAMTS2, AIMP2, AMOT, AMT, AMZ2, ATP8B4, ATXN1, BABAM2, BCAT1, CALU, CAPNS1, CAPRIN1, CAPRIN2, CASP3, CCL22, CHI3L1, COPB2, CSH1, CYP1A1, DAXX, DDX17, DHRS2, DKFZP547G183, DOK4, DUSP1,
EFCAB14, FLT1, GABRR2, GAL, GINS1, GPAA1, HLA-DRA, HRH3, HS3ST1, HSP90AB1, IGFBP1, IGHM, IPO7, MAPK13, MYL9, NALF2, NOP14-AS1, PXN, SESN1, SGF29, SPTAN1, STAT5B, TMEM97
